Organism: Homo sapiens
Source: Harmonizome dataset LINCS L1000 CMAP Signatures of Differentially Expressed Genes for Small Molecules
Set type: small molecule perturbation
Association: gene-small molecule associations by differential expression of gene following small molecule perturbation
Measurement: gene expression by L1000 assay

Increased expression (43):
1060P11.3, ABCB6, ABHD4, AKR1B10, AKR1C1, AKR1C2, AKR1C3, ANPEP, BCAM, CXCL14, CYP4B1, EPHX1, FGFR1, FOLR1, FTH1, GABRE, GCLM, HLA-DQA1, HMOX1, HSPA1A, IGHM, IGKC, IGKV4-1, IGL, KYNU,
LDOC1, LIMCH1, LOX, MCUR1, MDFIC, NEBL, NQO1, NQO2, PDGFRA, PIR, RGS1, S100A8, S100A9, SERPINF1, SLC7A11, SPOCK1, TGFBI, TXNRD1

Decreased expression (11):
ABAT, CAMK2N1, GSTZ1, ID2, IL13RA2, MRPS16, NDP, NPY1R, SRSF6, TESC, TNIP1

Gene set: BRD-K60895275_-666_MCF7_6.0_h_10.0_um
